Gene set: LJP005 HS578T 3H-withaferin-a-10
Species: Homo sapiens
Database: Enrichr library LINCS L1000 Chem Pert
Set type: genes differentially expressed after treatment with a drug or compound
Resource: https://clue.io/

Up-regulated or higher (69):
- AHSG (alpha 2-HS glycoprotein)
- ALB (albumin)
- ALDOB (aldolase, fructose-bisphosphate B)
- APOA1 (apolipoprotein A1)
- APOB (apolipoprotein B)
- AQP9 (aquaporin 9)
- ATF3 (activating transcription factor 3)
- BAG3 (BAG cochaperone 3)
- C5 (complement C5)
- CDKN1A (cyclin dependent kinase inhibitor 1A)
- CHI3L1 (chitinase 3 like 1)
- CLPX (caseinolytic mitochondrial matrix peptidase chaperone subunit X)
- COL11A1 (collagen type XI alpha 1 chain)
- CPM (carboxypeptidase M)
- CREM (cAMP responsive element modulator)
- CXCL8 (C-X-C motif chemokine ligand 8)
- DDIT4 (DNA damage inducible transcript 4)
- DDX3Y (DEAD-box helicase 3 Y-linked)
- DLK1 (delta like non-canonical Notch ligand 1)
- DNAJB1 (DnaJ heat shock protein family (Hsp40) member B1)
- DRC9 (dynein regulatory complex subunit 9)
- DUSP1 (dual specificity phosphatase 1)
- DUSP2 (dual specificity phosphatase 2)
- DUSP5 (dual specificity phosphatase 5)
- EGR1 (early growth response 1)
- EGR3 (early growth response 3)
- EIF1AY (eukaryotic translation initiation factor 1A Y-linked)
- EIF4A1 (eukaryotic translation initiation factor 4A1)
- FOS (Fos proto-oncogene, AP-1 transcription factor subunit)
- FOSB (FosB proto-oncogene, AP-1 transcription factor subunit)
- GEM (GTP binding protein overexpressed in skeletal muscle)
- GPER1 (G protein-coupled estrogen receptor 1)
- GPM6B (glycoprotein M6B)
- HMGCS1 (3-hydroxy-3-methylglutaryl-CoA synthase 1)
- HMOX1 (heme oxygenase 1)
- HSPA1A (heat shock protein family A (Hsp70) member 1A)
- HSPA6 (heat shock protein family A (Hsp70) member 6)
- HSPH1 (heat shock protein family H (Hsp110) member 1)
- JMJD6 (jumonji domain containing 6, arginine demethylase and lysine hydroxylase)
- JUN (Jun proto-oncogene, AP-1 transcription factor subunit)
- JUNB (JunB proto-oncogene, AP-1 transcription factor subunit)
- KDM5D (lysine demethylase 5D)
- KIF5C (kinesin family member 5C)
- KLF2 (KLF transcription factor 2)
- KLF4 (KLF transcription factor 4)
- KRT5 (keratin 5)
- KRT6A (keratin 6A)
- MAMLD1 (mastermind like domain containing 1)
- MAN1A1 (mannosidase alpha class 1A member 1)
- MAOB (monoamine oxidase B)
- MMP12 (matrix metallopeptidase 12)
- MSMO1 (methylsterol monooxygenase 1)
- MT1F (metallothionein 1F)
- MT1M (metallothionein 1M)
- NEBL (nebulette)
- NR4A1 (nuclear receptor subfamily 4 group A member 1)
- NR4A2 (nuclear receptor subfamily 4 group A member 2)
- PCDH9 (protocadherin 9)
- PDGFRA (platelet derived growth factor receptor alpha)
- PDZK1 (PDZ domain containing 1)
- PMAIP1 (phorbol-12-myristate-13-acetate-induced protein 1)
- PTP4A1 (protein tyrosine phosphatase 4A1)
- RGS2 (regulator of G protein signaling 2)
- RHOB (ras homolog family member B)
- SERPINA1 (serpin family A member 1)
- SFN (stratifin)
- SLC2A3 (solute carrier family 2 member 3)
- SST (somatostatin)
- ZFP36 (ZFP36 zinc finger CCCH-type)

Down-regulated or lower (24):
- SPOCK1 (SPARC (osteonectin), cwcv and kazal like domains proteoglycan 1)
- CXCL14 (C-X-C motif chemokine ligand 14)
- NREP (neuronal regeneration related protein)
- DENND2D (DENN domain containing 2D)
- MAP1B (microtubule associated protein 1B)
- PRKAR2B (protein kinase cAMP-dependent type II regulatory subunit beta)
- SPARC (secreted protein acidic and cysteine rich)
- UQCR10 (ubiquinol-cytochrome c reductase, complex III subunit X)
- ATP5ME (ATP synthase membrane subunit e)
- HOXA10 (homeobox A10)
- LGALS3BP (galectin 3 binding protein)
- MGP (matrix Gla protein)
- MMP9 (matrix metallopeptidase 9)
- C3 (complement C3)
- ALDH1A3 (aldehyde dehydrogenase 1 family member A3)
- CD24 (CD24 molecule)
- CD81 (CD81 molecule)
- AMIGO2 (adhesion molecule with Ig like domain 2)
- FLRT2 (fibronectin leucine rich transmembrane protein 2)
- MARCKS (myristoylated alanine rich protein kinase C substrate)
- NFKBIA (NFKB inhibitor alpha)
- DEGS1 (delta 4-desaturase, sphingolipid 1)
- PVALB (parvalbumin)
- PLAC8 (placenta associated 8)
